# CPC006 HEPG2 6H-BRD-K45399554-10.0

Organism: Homo sapiens
Source: Enrichr library LINCS L1000 Chem Pert
Set type: genes differentially expressed after treatment with a drug or compound
Resource: https://clue.io/

Up-regulated or higher (58):
ABI2, ABL1, ADH5, AKAP13, ANKRD12, APOOL, ARHGAP28, ARHGAP32, ARHGAP33, ASRGL1, BATF, BID, BRD3OS, C6orf62, CALY, CBFA2T2, CD40, CDH3, CENPN, CEP104, CHCHD7, CHRDL1, CLEC7A, CLOCK, CLPX,
DEFB1, DLGAP1, DLGAP4, DNAH9, DSG2, EIF5A, EP400, GNB5, HBB, IL17RC, JMJD7, JUN, KCNMA1, KRT31, MAGI1, MAIP1, MARS1, MEAK7, MVB12B, NAXD, NPEPL1, NUP153, PARM1, PRKCI, QKI,
REEP4, RGS9, RPA1, RREB1, RTN3, TAPBPL, ZNF329, ZNF821

Down-regulated or lower (22):
AGL, ANXA11, ARHGAP28, ARTN, ATF5, BABAM2, BCLAF1, BMP2, CALD1, CARMIL1, DDX31, ENPP1, ERBB2, ERG, FCER1G, FH, JADE2, JPT2, LOC644450, PLSCR1, PPIB, WASHC3
